Gene list: ILK knockdown 96h A549
Species: Homo sapiens
Database: Enrichr library L1000 Kinase and GPCR Perturbations
Set type: genes differentially expressed after knockdown, knockout, mutation or overexpression of the named gene
Resource: https://clue.io/

Up-regulated or higher (300):
ABCC10, ACADSB, ACKR5, ADAM20, ADAM23, ADCY2, ADORA1, ADRA1A, AKIRIN2-AS1, ALKBH4, ALLC, ALOX15, ANGPTL7, ANKS1B, ANXA13, AP5Z1, ARID4B, ARL4D, ASMT, ATAT1, B3GALT1, B3GALT5, BBC3, BMP10, BTRC,
C13ORF41, CABP1, CACNA1B, CACTIN, CAPN10, CCAR2, CCDC82, CCR10, CD22, CDH7, CDH9, CDKN1A, CEACAM4, CFAP410, CFAP70, CHRNA6, CHRNB3, CIITA, CNTN5, COL19A1, COQ7, CPLANE2, CPLX2, CROCC, CRTC1,
CRYBA1, CT55, CXXC4, CYLC1, CYP4F12, DELE1, DHODH, DICER1, DLGAP1, EEA1, ELAVL3, EPHA5, EPO, ERBB3, ERC2-IT1, ESRRA, ETV1, ETV7, EVI5, EXOC7, EXTL1, FABP2, FAM182A, FAM182B, FAM186A,
FAM204A, FAM66D, FGF12, FLJ11710, FOXO4, FSCN2, FUBP1, FXN, GABARAPL3, GALK2, GALR1, GDF11, GLP1R, GOLGA6A, GOLGA8G, GOLGB1, GPALPP1, GPR25, GPR31, GRIA1, GRIA3, GRIK2, GSTT4, GUCY2C, H1-6,
H2AC13, H4C7, HES2, HIF3A, HLA-DRB4, HMX1, HOXD9, HRH2, HS2ST1, HS3ST3B1, HYDIN, IDUA, IL17A, IL1RAPL1, IL21, IL3, IL36RN, INKA2, INSL6, IQCE, IRF4, ISG20L2, IVD, KCNA2, KCNC2,
KCTD17, KDM4C, KIF1A, KNL1, KRT19P2, KRT83, LAMA2, LATS1, LHPP, LINC00474, LINC02249, LOC100130354, LOC100131298, LOC100134713, LOC100507284, LOC145678, LOC400084, LRAT, LRRC37BP1, LRRK1, LUZP2, MAGEC2, MALT1, MAPK11, MC3R,
MCM3AP, MGAT3, MIER2, MIP, MIR622, MMP16, MMP24, MOGAT2, MON2, MORN1, MSI1, MSL3, MYBBP1A, MYL10, N4BP2L2, NEBL, NEURL1, NEUROD6, NOP16, NRG2, NRXN1, NUFIP1, NYX, OGFOD3, ONECUT1,
OPRD1, OPRM1, OR7A10, OR7E19P, OR7E24, OSBPL7, PACS1, PAOX, PCDHA3, PCDHGB5, PCNX2, PCYT1B, PDE1C, PDE6A, PDX1, PEX16, PFN1, PHF10, PICK1, PIK3R3, PIN1P1, PKNOX2, PLAC4, PPAN, PRDM10,
PRKAR1B, PRKCG, PRLH, PRO2012, PTCH1, PURG, QSER1, R3HDM1, RAB6B, RABEP2, RADX, RAPGEF3, RBM19, RBP3, RGS7, RIMS1, RNASEH1, RNF126P1, RO60, RORB, RPL23AP53, RPL39, RPS15, RPS23, RPSA,
RRP15, SARDH, SCN2B, SEC14L4, SEMA7A, SENP6, SETD6, SFRP5, SHANK1, SIGLEC8, SIRT4, SIRT7, SLC14A2, SLC22A13, SLC25A30, SLC2A11, SLC2A4, SLC6A2, SLC7A10, SLC7A5, SMG5, SMIM8, SNAPC2, SNRNP35, SNTB2,
SOX10, SOX2, SP3P, ST20, STAG3L4, SYN3, TAF1C, TAF4B, TBX1, TCAP, TEX41, THAP3, TIMM8A, TLL2, TMEM121, TMEM143, TMEM94, TMF1, TNR, TRBC2, TRIM15, TRIM26, TRIM48, TRIM62, TRIP11,
TRPV5, TTC22, UBE3A, UMPS, UNC5C, URB1, VENTXP1, WHRN, WNT1, WSCD2, XYLB, YJU2, ZC3H3, ZDHHC17, ZNF205-AS1, ZNF287, ZNF3, ZNF324B, ZNF343, ZNF384, ZNF446, ZNF467, ZNF518A, ZNF528, ZNF646

Down-regulated or lower (300):
ABCC8, ABLIM3, ACADVL, ACO1, ACRV1, ACTB, ACTL7B, ADGB, ADRA1D, AFF3, AGFG2, AMELY, AMPD3, ANGPT4, ANKRD53, AOC2, AP4S1, APAF1, ARHGAP10, ASIP, ATAD5, ATG10, ATP11A, ATXN3L, AVPR1A,
AVPR2, BAIAP2, BAZ1B, BLVRA, BRAF, BRCA2, BTBD7, C14ORF56, C6orf15, CACNG5, CAMSAP1, CAPZB, CCHCR1, CCIN, CCT5, CD68, CDC25C, CDK13, CDK2, CDKL2, CDKN2A-AS1, CELA3A, CELSR1, CEMP1, CENPI,
CEP135, CEP250, CEP72, CHRND, CIZ1, CMKLR1, CNGB1, CNGB3, CRACDL, CREB3, CRYGC, CSF2RA, CSNK1G1, CTRC, CUZD1, CYP2A7P1, DDO, DEF6, DELEC1, DGCR11, DGKE, DNAAF8, DNAH2, DNAJA3, DNAL4,
DSN1, DVL3, DYRK1A, EIF4ENIF1, ELP6, ENTREP3, ERICH1, ESR1, EXOG, EXOSC2, FAABTP, FANCA, FBXO41, FGD2, FGF16, FGF6, FOXD2, FOXL1, FOXM1, FOXN1, GABRA4, GAD2, GCGR, GJA4, GLYR1,
GMEB1, GNAT2, GNAT3, GNG13, GP9, GPN3, GPR107, GPR37L1, GPR75, GRAP2, GTF3C4, H1-0, H3-4, HAUS5, HCP5, HCRT, HCRTR1, HEXA-AS1, HIRIP3, HOXB8, HOXD12, HTR7P1, ICA1, IKZF4, IL17RC,
ILK, INCENP, INSRR, JPT2, KANK3, KCNJ14, KCNK13, KCNQ3, KDM3B, KDM4D, KIAA0087, KLHL22, KMT2A, KRTAP5-9, KSR1, LEMD3, LILRA2, LILRA5, LILRB4, LILRP2, LINC00260, LMO1, LMTK2, LOC100130331, LOC100287483,
LOC100505870, LOC202181, MAPK4, MAU2, MFAP1, MGAT1, MGAT5, MLL4, MPIG6B, MRPS18C, MRTFA, MTMR3, MYH15, NACA2, NAGA, NCAPH2, NECAB2, NEIL3, NFKBIB, NIN, NKX6-1, NOCT, NSD2, NUMB, ONECUT2,
OPRL1, OR2H1, PAGR1, PALB2, PBRM1, PBX2, PCGF1, PCNX1, PCYT1A, PDE3A, PDLIM7, PDPR, PDZD7, PHF8, PIGO, PIK3CG, PISD, PITPNM3, PKD2L1, PLK4, POLDIP3, POLR3F, PPP1R37, PPP2R5D, PRAMEF12,
PRKAG2, PRPH2, PRPS1L1, PRRG3, PRSS1, PSAP, PSG11, PSMB6, PSMC3IP, PTPN21, PTPRJ, PXMP2, PXN, QRICH1, RAD51, RASAL2, RBBP9, RDH8, RECQL5, RELA, RERE, RGS12, RGSL1, RNF208, RNPS1,
ROS1, RPS2P45, RS1, RXFP3, RXRB, SCCPDH, SCN5A, SCNN1G, SGCA, SGF29, SGSM3, SHH, SKIL, SLC19A4P, SLC22A2, SLC5A7, SLC6A6, SLC8A1, SLC8B1, SMG6, SMG7, SMURF1, SNX29, SRF, SSTR1,
STIL, STIM1, STK3, STMN3, SUCLG1, SUN2, SURF1, TADA3, TAF7L, TAS2R7, TAS2R9, TBC1D22B, TBL2, TBX10, TBXT, TCP11, TEX13A, TEX13B, THPO, TLR6, TMEM214, TNP2, TOP3A, TP53BP2, TRAIP,
TRAV8-3, TREX1, TRIM25, TRIO, TRMU, TRPC3, TSSK1B, TUBB7P, UBE3C, UBR2, UCP3, ULK4, USP27X, VAV2, VPS28, WNT11, XRCC6, ZC3H7B, ZCCHC4, ZFR2, ZMYM6, ZNF197, ZNF280B, ZNF507, ZNF550
